# LJP008 PC3 24H-CGP-60474-1.11

Organism: Homo sapiens
Source: Enrichr library LINCS L1000 Chem Pert
Set type: genes differentially expressed after treatment with a drug or compound
Resource: https://clue.io/

Up-regulated or higher (157):
ACP5, ADCY1, ADD3, ADGRF5, ADH1B, ALDH2, ALDOA, ALG13, AMFR, AP3S1, ATP2B1, BANK1, BBLN, BLNK, BSG, CADM1, CALD1, CALU, CCN2, CD46, CDH6, CKAP4, CKLF, CLIC4, CLU,
COL1A1, COL1A2, COLEC12, CPM, CPVL, CRIM1, CTSO, CXADR, CXCL10, DAZAP2, DDX17, DICER1, EGR1, ENPP2, EPB41L3, EPCAM, FAM149A, FGF13, FHL1, FOLR1, FPR3, FRY, GHR, GNS, GPNMB,
GPX3, GRN, GSN, GUCY1A1, GUCY1B1, GUK1, H1-2, HCAR3, HLA-C, HLA-DMA, HLA-DPA1, HLA-DPB1, HLA-DQA1, HLA-DQB1, HLA-G, HSPB8, ID4, IFI30, IFITM1, IFITM2, IFITM3, IL13RA2, IL1R1, IL1R2, IL6ST,
IRX5, ISCA1, ISYNA1, JUND, KCNJ2, KLF9, LAMP3, LOC339290, LOX, LPAR2, MAOA, MDFIC, MLF2, MT1E, MXI1, MXRA7, NAPA, NME4, NMU, NPTX2, NR1D2, NR1H2, NR4A1, NR4A2, NTS,
NUCB1, OAT, PDIA3, PDK4, PDZK1, PERP, PGGHG, PIK3R1, PLD3, PPT1, PRKAR2B, PRKCI, PRR7, PSENEN, PTGS1, R3HDM4, RELN, RSAD2, RTN1, SCARB2, SDC2, SEL1L3, SELENOP, SERPINA1, SERPING1,
SH3BGRL3, SH3GLB2, SHC1, SNX10, SRPRA, STC1, TAGLN2, TCF4, TCTA, TGFA, TGFB1, TIMP3, TMBIM6, TMEM259, TMEM47, TMT1A, TNFSF10, TPP1, TRA2A, TRAK2, TSPAN7, TUSC3, TWF1, TWIST1, TXNIP,
VEGFA, WSB1, XYLT1, YIPF5, ZNF148, ZNF331, ZSCAN18

Down-regulated or lower (128):
- ABCC3 (ATP binding cassette subfamily C member 3)
- ABCF3 (ATP binding cassette subfamily F member 3)
- ACBD3 (acyl-CoA binding domain containing 3)
- ADO (2-aminoethanethiol dioxygenase)
- AHNAK2 (AHNAK nucleoprotein 2)
- AKAP1 (A-kinase anchoring protein 1)
- AKR1B10 (aldo-keto reductase family 1 member B10)
- ARMCX6 (armadillo repeat containing X-linked 6)
- ATP1B1 (ATPase Na+/K+ transporting subunit beta 1)
- BAG3 (BAG cochaperone 3)
- BLCAP (BLCAP apoptosis inducing factor)
- CASP7 (caspase 7)
- CBR3 (carbonyl reductase 3)
- CCNB2 (cyclin B2)
- CD164 (CD164 molecule)
- CD24 (CD24 molecule)
- CDC20 (cell division cycle 20)
- CDC25B (cell division cycle 25B)
- CDK1 (cyclin dependent kinase 1)
- CDKN3 (cyclin dependent kinase inhibitor 3)
- CEACAM5 (CEA cell adhesion molecule 5)
- CHORDC1 (cysteine and histidine rich domain containing 1)
- CRK (CRK proto-oncogene, adaptor protein)
- CX3CR1 (C-X3-C motif chemokine receptor 1)
- DKK1 (dickkopf Wnt signaling pathway inhibitor 1)
- DLGAP5 (DLG associated protein 5)
- DNAJB1 (DnaJ heat shock protein family (Hsp40) member B1)
- DUSP4 (dual specificity phosphatase 4)
- DUSP6 (dual specificity phosphatase 6)
- EPHA3 (EPH receptor A3)
- FABP5 (fatty acid binding protein 5)
- FERMT1 (FERM domain containing kindlin 1)
- FHL2 (four and a half LIM domains 2)
- FOSL1 (FOS like 1, AP-1 transcription factor subunit)
- FOXO1 (forkhead box O1)
- GABRP (gamma-aminobutyric acid type A receptor subunit pi)
- GCH1 (GTP cyclohydrolase 1)
- GINS1 (GINS complex subunit 1)
- GPX2 (glutathione peroxidase 2)
- HOPX (HOP homeobox)
- HOXA10 (homeobox A10)
- HSD17B2 (hydroxysteroid 17-beta dehydrogenase 2)
- HSPA6 (heat shock protein family A (Hsp70) member 6)
- HSPA8 (heat shock protein family A (Hsp70) member 8)
- HSPH1 (heat shock protein family H (Hsp110) member 1)
- IDH3B (isocitrate dehydrogenase (NAD(+)) 3 non-catalytic subunit beta)
- ITPKB (inositol-trisphosphate 3-kinase B)
- JPT1 (Jupiter microtubule associated homolog 1)
- KCNN4 (potassium calcium-activated channel subfamily N member 4)
- KIF14 (kinesin family member 14)
- KRT7 (keratin 7)
- KRT81 (keratin 81)
- LDLR (low density lipoprotein receptor)
- LTF (lactotransferrin)
- MAL (mal, T cell differentiation protein (MAL blood group))
- MALL (mal, T cell differentiation protein like)
- MARCKS (myristoylated alanine rich protein kinase C substrate)
- MARCKSL1 (MARCKS like 1)
- MKKS (MKKS centrosomal shuttling protein)
- MPRIP (myosin phosphatase Rho interacting protein)
- MUC5B (mucin 5B, oligomeric mucus/gel-forming)
- MYBPC1 (myosin binding protein C1)
- NMI (N-myc and STAT interactor)
- NOL11 (nucleolar protein 11)
- NOP56 (NOP56 ribonucleoprotein)
- NQO1 (NAD(P)H quinone dehydrogenase 1)
- NR2F2 (nuclear receptor subfamily 2 group F member 2)
- NSFL1C (NSFL1 cofactor)
- NUP62 (nucleoporin 62)
- NUP85 (nucleoporin 85)
- NXT1 (nuclear transport factor 2 like export factor 1)
- PACSIN3 (protein kinase C and casein kinase substrate in neurons 3)
- PANK2 (pantothenate kinase 2)
- PCDH9 (protocadherin 9)
- PCLAF (PCNA clamp associated factor)
- PCNA (proliferating cell nuclear antigen)
- PHLDA1 (pleckstrin homology like domain family A member 1)
- PHLDA2 (pleckstrin homology like domain family A member 2)
- PLAU (plasminogen activator, urokinase)
- PLK1 (polo like kinase 1)
- PMM2 (phosphomannomutase 2)
- PMP22 (peripheral myelin protein 22)
- PNP (purine nucleoside phosphorylase)
- PSCA (prostate stem cell antigen)
- RAE1 (ribonucleic acid export 1)
- RDX (radixin)
- RFTN1 (raftlin, lipid raft linker 1)
- RGS2 (regulator of G protein signaling 2)
- RIN2 (Ras and Rab interactor 2)
- RPS11 (ribosomal protein S11)
- S100A7 (S100 calcium binding protein A7)
- S100A9 (S100 calcium binding protein A9)
- S100P (S100 calcium binding protein P)
- SEC23B (SEC23 homolog B, COPII component)
- SERPINB5 (serpin family B member 5)
- SFN (stratifin)
- SLC35F2 (solute carrier family 35 member F2)
- SLC43A3 (solute carrier family 43 member 3)
- SMC4 (structural maintenance of chromosomes 4)
- SNRPB (small nuclear ribonucleoprotein polypeptides B and B1)
- SNRPB2 (small nuclear ribonucleoprotein polypeptide B2)
- SNX5 (sorting nexin 5)
- SOBP (sine oculis binding protein homolog)
- SOX9 (SRY-box transcription factor 9)
- SPINK1 (serine peptidase inhibitor Kazal type 1)
- SPRY2 (sprouty RTK signaling antagonist 2)
- SRGN (serglycin)
- SYNCRIP (synaptotagmin binding cytoplasmic RNA interacting protein)
- TACSTD2 (tumor associated calcium signal transducer 2)
- TCN1 (transcobalamin 1)
- TFAP2C (transcription factor AP-2 gamma)
- TFF1 (trefoil factor 1)
- TFF2 (trefoil factor 2)
- TGFBR2 (transforming growth factor beta receptor 2)
- TIMM9 (translocase of inner mitochondrial membrane 9)
- TMEM97 (transmembrane protein 97)
- TMPRSS4 (transmembrane serine protease 4)
- TOB1 (transducer of ERBB2, 1)
- TSPAN8 (tetraspanin 8)
- TSPYL5 (TSPY like 5)
- TUBA4A (tubulin alpha 4a)
- TXLNA (taxilin alpha)
- UBE2C (ubiquitin conjugating enzyme E2 C)
- USP22 (ubiquitin specific peptidase 22)
- VCAN (versican)
- YTHDF1 (YTH N6-methyladenosine RNA binding protein F1)
- ZFP36L1 (ZFP36 like 1 zinc finger CCCH-type)
- ZMYM2 (zinc finger MYM-type containing 2)
